Set: CPC002 PC3 24H-thm-i-94-10.0
Species: Homo sapiens
Database: Enrichr library LINCS L1000 Chem Pert
Set type: genes differentially expressed after treatment with a drug or compound
Resource: https://clue.io/

Up-regulated or higher (156):
ACOX1, ADCY9, ADH5, ADIPOR1, ADRA1A, AKAP8L, AKR1C2, AKR1C3, ALDH1B1, ALPI, AOX1, AP1S1, AP1S2, APBB2, APIP, APMAP, APOE, APOOL, ARHGAP28, ARID1A, ASPH, ATP5MJ, ATP6AP2, ATXN2L, BAP1,
BCL7B, BCL7C, BIN3, BMP15, BNC2, BRCA2, C1orf116, C1QA, C1QB, CA12, CA4, CA5BP1, CACNA1D, CALU, CCHCR1, CCKBR, CCND1, CCND2, CD58, CDC14B, CDK13, CDKN2A, CEP72, CLDN18, CLPTM1,
CMPK1, COL18A1, COL6A3, COPS7B, COPS8, COPZ2, CORO1A, CXCL5, CYP1B1, DCTD, DKK3, DNMT3L, DPT, DR1, DSG2, DST, DSTNP2, DYRK2, EDA, EDDM3B, EI24, ENPP1, EPOR, ETAA1, FAM174C,
FAM234B, FBXO42, GADD45A, GBE1, GGA2, GHR, GOLGA1, GTF2E2, GUCY1B1, H2AX, H2BC4, HDAC6, HFE, HLA-DRA, IGHM, IPO13, ISYNA1, ITGA10, ITGB4, ITGBL1, KCTD14, LAMA3, LHCGR, LHFPL6, LMF2,
MAP2K2, MEIS3P1, MRPS12, MTF2, MTMR7, NABP1, NBR1, NCR3, NEU2, NFKB2, NOTCH1, NOX4, NOX5, NPEPL1, OAT, ODR4, PAGR1, PDE3B, PIN1P1, PNP, PPP2R5D, PRPSAP2, PTK2B, PTPRF, RAP2A,
REEP4, RPA1, RPAIN, RREB1, SEPTIN6, SLC25A14, SLC2A6, SLC5A6, SMC1A, SRCAP, TAF1A, TAF7L, TCP11L1, TDRD3, TMEM230, TMEM97, UBQLN2, VCAM1, WNT7A, WSB2, ZNF586, ZNF783, ZNF787, ZNF79, ZNF813,
ZNF814, ZNF816, ZNF91, ZNHIT2, ZNHIT3, ZNHIT6

Down-regulated or lower (170):
ACOT13, ACSBG1, ACTR5, ACVR1, ADAT1, ADCY1, ADD3, AGXT, AIMP2, AJAP1, AKT3, ALDH3B1, ALG12, ALMS1, ALX3, AMH, AMIGO2, ANKRD27, ANXA3, AP1M2, APAF1, APPBP2, ARHGAP25, ARHGEF40, ARL3,
ARMC8, ASB1, ASGR1, ASNS, ATP2A3, ATP5MJ, ATP6V1D, AURKA, BBIP1, BHLHE40, BLCAP, BMP1, BTN3A1, C2CD2, C6orf62, CACNB1, CALML3, CALY, CAMK2G, CAPN3, CCL19, CCL5, CD24, CD47, CD84,
CDC14A, CDC14B, CDH18, CDK5RAP3, CDKL5, CENPE, CHAT, CHIC2, CHL1, CHMP1B, CHRNG, CLEC4M, CNOT7, COA1, COIL, COL4A6, COL5A1, CPSF7, CROCCP3, CRYBB1, CRYZ, CTAG2, CTSE, CYLD, DAXX,
DBN1, DCAF7, DCK, DDOST, DDX18, DDX43, DEGS1, DMAC2L, DNAJC6, DUSP3, DUSP4, DYNC2LI1, EED, EFNA4, EHBP1, EIF1, EIF3M, ELF4, ELMO1, EYA2, FBLN1, FBXO11, FERMT2, FGF18, FGFR2,
FHL1, FLRT2, FOXI1, FRAT2, FRZB, FTSJ1, FUBP1, FZD1, GAPDH, GFI1B, GK, GLOD4, GMIP, GNAS, GPATCH3, GPR161, GRM4, H2AC8, HLA-DMA, HROB, ILK, KCNK15, KNG1, KNL1, LAGE3,
LINC00574, LINC01565, LSR, LYRM1, MAPKAPK2, MVB12B, MYBL2, MYL9, NALF2, NENF, NIPSNAP1, NMT1, NRP1, NUDT21, NUP133, OXCT1, PCM1, POLG2, PSME2, RAB21, RECK, RFX5, RITA1, RLBP1, RPN1,
RUVBL1, SH3BP5, SLC25A46, ST7, STAT5B, TACC2, TCERG1, TFDP1, TIMM17B, TMCO1, TMEM132A, TOP2A, TOX4, TRAPPC6A, TSSK2, UBE3B, UTP25, VPS72, ZC2HC1C, ZNF395
